Organism: Homo sapiens
Source: Enrichr library LINCS L1000 Chem Pert
Set type: genes differentially expressed after treatment with a drug or compound
Resource: https://clue.io/

Up-regulated or higher (82):
AMT, APOC4, HOMER2, IFNAR1, CORO1A, APBA1, HNF4G, ARL6IP1, DNAJC9, HLF, PTK2B, HSPH1, TLCD3A, FGFR3, COPZ2, AMZ2, ASGR2, CEP76, PLA2G2E, PSD4, ARHGAP28, AASS, DNAI2, NREP, HLTF,
CAPZA2, PKP3, NRXN2, CYP51A1, BMP10, OR52A1, RAD50, PAX4, NR0B1, CPD, PRPF4, PHGDH, IPPK, NCK2, CD44, DMWD, OLFML2B, AZGP1P1, OR10H2, HSP90B1, CCL25, ZNF586, DICER1, LTBP4, KIAA0319,
TANK, PLPBP, KHSRP, PAX8, PSMB5, ING1, IGHM, NR0B2, BSPRY, DTL, MELK, ARID1A, FNBP1, CNDP2, ADCY2, ADARB1, DGCR11, PTMA, PARD3, KNL1, CDV3, C5, ITCH, INF2, UTP14A,
HIGD1B, ARIH1, CCHCR1, HIGD2A, APOD, IRS4, PLCE1

Down-regulated or lower (85):
- ABCC8 (ATP binding cassette subfamily C member 8)
- ABHD2 (abhydrolase domain containing 2, acylglycerol lipase)
- ACO2 (aconitase 2)
- ADAMTS7 (ADAM metallopeptidase with thrombospondin type 1 motif 7)
- AFF3 (ALF transcription elongation factor 3)
- AGK (acylglycerol kinase)
- AKR1C1 (aldo-keto reductase family 1 member C1)
- ALDOA (aldolase, fructose-bisphosphate A)
- ALOX5AP (arachidonate 5-lipoxygenase activating protein)
- ANK2 (ankyrin 2)
- AOAH (acyloxyacyl hydrolase)
- API5 (apoptosis inhibitor 5)
- APPBP2 (amyloid beta precursor protein binding protein 2)
- ARHGAP25 (Rho GTPase activating protein 25)
- ARHGAP33 (Rho GTPase activating protein 33)
- ARID5B (AT-rich interaction domain 5B)
- ASAH1 (N-acylsphingosine amidohydrolase 1)
- ASAP3 (ArfGAP with SH3 domain, ankyrin repeat and PH domain 3)
- BEX4 (brain expressed X-linked 4)
- BHLHE40 (basic helix-loop-helix family member e40)
- BMP7 (bone morphogenetic protein 7)
- BNIP3L (BCL2 interacting protein 3 like)
- CA4 (carbonic anhydrase 4)
- CACNA1I (calcium voltage-gated channel subunit alpha1 I)
- CALD1 (caldesmon 1)
- CALU (calumenin)
- CAMK2A (calcium/calmodulin dependent protein kinase II alpha)
- CAPNS1 (calpain small subunit 1)
- CASP10 (caspase 10)
- CCDC33 (coiled-coil domain containing 33)
- CCDC40 (coiled-coil domain 40 molecular ruler complex subunit)
- CCL4 (C-C motif chemokine ligand 4)
- CCPG1 (cell cycle progression 1)
- CD47 (CD47 molecule)
- CD55 (CD55 molecule (Cromer blood group))
- CDC27 (cell division cycle 27)
- CDKN1C (cyclin dependent kinase inhibitor 1C)
- CLEC1B (C-type lectin domain family 1 member B)
- CLEC7A (C-type lectin domain containing 7A)
- CLINT1 (clathrin interactor 1)
- CLN3 (CLN3 lysosomal/endosomal transmembrane protein, battenin)
- CLN5 (CLN5 lysosomal BMP synthase)
- CLPP (caseinolytic mitochondrial matrix peptidase proteolytic subunit)
- COX7A2 (cytochrome c oxidase subunit 7A2)
- CPS1 (carbamoyl-phosphate synthase 1)
- DAXX (death domain associated protein)
- DCP1A (decapping mRNA 1A)
- DKK3 (dickkopf Wnt signaling pathway inhibitor 3)
- DNAL4 (dynein axonemal light chain 4)
- EIF5A (eukaryotic translation initiation factor 5A)
- EPAS1 (endothelial PAS domain protein 1)
- FKBP4 (FKBP prolyl isomerase 4)
- FPGS (folylpolyglutamate synthase)
- GAS7 (growth arrest specific 7)
- GATA1 (GATA binding protein 1)
- GFPT1 (glutamine--fructose-6-phosphate transaminase 1)
- GNAT1 (G protein subunit alpha transducin 1)
- GNB1 (G protein subunit beta 1)
- HBB (hemoglobin subunit beta)
- HCN2 (hyperpolarization activated cyclic nucleotide gated potassium and sodium channel 2)
- HDAC6 (histone deacetylase 6)
- HROB (homologous recombination factor with OB-fold)
- HTR3A (5-hydroxytryptamine receptor 3A)
- IL1R1 (interleukin 1 receptor type 1)
- IMPDH1 (inosine monophosphate dehydrogenase 1)
- IPO13 (importin 13)
- MBNL1 (muscleblind like splicing regulator 1)
- MTCL1 (microtubule crosslinking factor 1)
- NRIP3 (nuclear receptor interacting protein 3)
- PCM1 (pericentriolar material 1)
- PIK3R4 (phosphoinositide-3-kinase regulatory subunit 4)
- PLSCR1 (phospholipid scramblase 1)
- PPP1R15A (protein phosphatase 1 regulatory subunit 15A)
- RASA1 (RAS p21 protein activator 1)
- RRN3 (RNA polymerase I transcription factor RRN3)
- SIRAL2 (SIR2 antiphage like 2)
- SMC4 (structural maintenance of chromosomes 4)
- SMNDC1 (survival motor neuron domain containing 1)
- STAT5B (signal transducer and activator of transcription 5B)
- TLE1 (TLE family member 1, transcriptional corepressor)
- TLR4 (toll like receptor 4)
- TP53BP1 (tumor protein p53 binding protein 1)
- WASHC4 (WASH complex subunit 4)
- ZNF274 (zinc finger protein 274)
- ZNF821 (zinc finger protein 821)

Set: CPC014 HCC515 6H-k784-3188-10.0
